# K562 PIRARUBICIN 100NM 24H

Organism: Homo sapiens
Source: Enrichr library Sciplex Drug Perturbation Signatures 2025
Set type: genes differentially expressed after treatment with a drug or compound
Resource: https://jaspar.elixir.no/

Up-regulated or higher (499):
SASS6, ZNF804B, KLHL22, DCXR, ZNF638, GABRG3, INVS, MEF2C, KDM4B, MAGI3, SLC25A33, MORC3, BLTP3A, CTDSPL2, P2RX1, BLOC1S6, BCL7A, UHMK1, ACTN4, INO80, FOXO3, EMSY, UBE2V2, URB1, PTGES3,
CNST, CMTM6, ADAMTS6, PLAGL1, SCD, ATP11C, PPP3CC, TCERG1, NSD2, SPC25, THRB, SIN3A, DTL, PPP2R5C, JARID2, MON2, OSBPL9, HBA1, HMGA1, DMXL1, PIGL, MBNL1, CCDC6, UBR3, TANGO2,
PKP4, P4HA1, TRRAP, PKN2, GNPDA1, XIAP, GSE1, ZKSCAN1, SLC3A2, TCF7L2, RDX, POLA2, ZNF714, ERBIN, NUP160, BICD1, STEAP1B, ARL15, CDK7, FBXO11, GGA3, EIF3A, SEPTIN6, ST6GAL1, EVI5,
MACF1, SPTA1, LCLAT1, HSDL2, SIK3, UBN1, TBCA, ELOVL6, PIP4K2A, MAPK8, RERE, KIF5B, CMC4, ARHGEF2, COPB1, SPATS2, DNAJC1, ABCC1, ZRANB3, RLF, ZC3H3, ZNF3, PDE7A, ZC3H18, INSIG1,
USP7, RSRC1, RABGAP1L, ABHD3, PRP4K, ERI3, ALKBH1, NDC1, EIF4G3, TSEN2, KDELR1, PRPF38A, AK4, NLRP1, CELF1, CNTN5, ABI2, SRBD1, INPP5B, KIF13A, EEF1A1, CSDE1, ZYX, DYRK1A, MGME1,
GALNT10, TSC2, KDM2A, JAK2, GPATCH8, NEMF, ARHGAP6, CYRIB, SIK2, TRA2B, PCDH9, TRIM37, RNF24, RPS6KC1, MAPK1, ST6GALNAC1, STON2, XRCC3, MACROD1, LNPEP, HIF1A, MYO1D, MARCHF3, PTP4A2, ARHGAP24,
ZEB2, PPP4R1, EIPR1, CLYBL, SCAF8, AMFR, PRRC2C, FARP2, PPIL4, LGR4, TOP2A, UBR2, FLNB, SLCO2B1, MTIF2, UNC45A, RAI14, SLMAP, DPM2, TXNRD1, TNIK, STX17, ATP1B3, CNOT2, FLNC,
YWHAZ, DOCK8, BRWD1, GRSF1, COP1, TTC17, FTO, CEP83, SLC25A21, NME3, DIP2B, RANBP2, SPC24, MRPL37, FOXJ3, MVD, CDC42BPA, PKM, PTPRJ, SQLE, ATXN7L1, FBXO34, QKI, CCM2, TRPM7,
HBG2, SPTBN1, TNFRSF1B, HMGN1, SNX9, GDA, ALDH1A2, DEK, PRKCB, SACK1H, MXI1, ERC1, ELP4, AGAP1, SETX, IFT25, NUP214, PCED1B, DDX6, ICAM4, ANKS1A, FRMD4A, SLC20A1, MED13L, HIC2,
SYNGR2, PPFIA1, DAPK1, CEP89, RPL32, ERCC1, ZZZ3, LIMK1, SCAF11, THRAP3, SMAD3, TBC1D22B, KBTBD2, MAN1A1, TAF15, PDLIM5, STIM1, KIAA1191, ELP6, MYO19, RECQL, MAN2A1, CDKAL1, TBC1D5, ZNF282,
MLXIPL, UQCRH, FOXN2, N4BP2L2, SREBF2, SUPT16H, MRPS35, ZNF609, WDR82, UBE2B, NAA35, TTC21B, TMEM168, CEP162, PPP4R3B, RPL27A, GMPR, CALCOCO2, RAPGEF1, NAV1, MEF2A, ARHGAP21, ARID3A, UBE2E1, NUP153,
TCF20, MKRN1, FDPS, SLC25A37, EGFL7, AFF4, CHD1L, EXO1, UBR5, EIF4H, CHST11, LMO2, CLOCK, PPM1H, NR6A1, TRIM66, PCNT, EPB41, BACH2, ANGPT1, RPS18, NFATC2IP, DMGDH, SACS, ASCC3,
FAU, SNAP29, HIP1, AAK1, ZDHHC17, SRSF4, MTBP, PTK2, SEC63, RREB1, ITGB5, VPS41, STXBP3, PLEC, BMP2K, TLK1, ITPR1, SNX29, DIAPH1, NIBAN1, SLC38A2, RAD23B, MUSK, QPRT, MAP1B,
HEATR1, TNRC6C, TBL1X, GRK5, NIPBL, LEPROTL1, CCT3, DIS3L2, HECTD1, STK38, DCAF7, ARID1A, TRA2A, ARHGAP18, RBBP6, MPHOSPH8, RSF1, ATP5MC2, MACC1, IL6ST, HNRNPH3, ANK3, ZCCHC7, PCYT1A, RORA,
OXCT1, ST3GAL3, CAMK2G, TRAF3, CDCP1, NOL4L, TENT2, ZNF592, KHDC4, ADAMTS3, ELF4, NAP1L4, CACUL1, CPED1, ASXL2, RSL24D1, GCNT2, ANKRD36, LTAP1, CHCHD3, HMGCS1, MPHOSPH9, BTBD9, KMT2D, TMSB10,
PPARD, PSMD12, UVRAG, USP21, FOXK1, RPL3, TNRC6B, PHF21A, RPS21, RSL1D1, UHRF2, HNRNPR, OXR1, USP48, DDX10, TASOR2, SH2B3, DMWD, ARHGEF3, ENPP3, CENPP, LARP4B, FANCL, AIG1, GSTP1,
MTHFD1L, RUNX1, ZDHHC5, SUGT1, CASS4, LRIF1, RNF215, LONP2, RABEP2, CCDC57, FARS2, TMEM120B, MAP3K5, TGFBR3, ERO1B, NUCB1, ZMYND8, PDIA5, CUL4A, FKBP5, TRNAU1AP, DDX50, CFLAR, CDH12, ASAP1,
ACTR6, ATP11B, WDSUB1, EGLN3, ACTR3B, SLC25A16, ITPRIP, CNN2, PPIP5K2, RAB8B, PDCD10, RPS8, TMEM161A, ABHD8, MFSD12, MCM3AP, CDK6, ADARB1, NUP62, GALNT5, PRKDC, NUMB, LATS1, MTREX, RBM6,
FHIT, WDR59, RRM2, NDUFS4, PHIP, CNKSR3, DENND1B, ANK1, HMBOX1, RPS6, AMOTL1, TMEM63A, MIDN, STXBP5, ARIH1, SPIDR, CLNS1A, BAZ2A, GOLGA4, TIMM23, HDAC8, MRE11, KIF2A, GTF2F1, DYNC1H1,
HECTD4, MBNL2, LPIN2, UBA52, MBTD1, PHKB, BTN3A3, TOMM40, SERPINA2, NSRP1, SEMA4B, CNOT10, HBA2, ZNF292, KCTD13, COA1, DNAJC8, RUSC2, WDR27, SORBS1, BCL2L13, TBPL1, BCL2L1, HIVEP1

Down-regulated or lower (500):
ABL2, ACAP2, ACSM3, ADAM10, ADAMTS14, ADGRV1, ADIPOR2, AFF1, AGO1, AGO2, AGPAT3, AHCYL2, AK1, AKAP10, AKAP8, AKAP9, AKR1C1, ANAPC1, ANKRD28, ANP32A, ANTXR2, ANXA2, AOPEP, AP1G1, AP3B1,
APRT, ARFGEF1, ARID1B, ASCC1, ASPM, ATP2B1, ATRN, ATRX, AVL9, BBX, BCAP29, BCAS3, BCAT1, BICRAL, BIRC6, BMPR2, BNIP3L, BPTF, BRI3BP, BSG, CALN1, CALU, CAPN2, CATSPER2, CBFB,
CCDC137, CCNF, CCNI, CCSER2, CD164, CDC25C, CDC42SE2, CDC7, CDCA2, CDK12, CENPC, CENPE, CENPF, CEP192, CEP350, CERS6, CERT1, CFH, CHD9, CHEK2, CLASP2, CLCN3, CLCN6, CLIP1, CLSPN,
CMC1, CMTM4, CNOT1, CNTNAP2, COASY, COMMD1, COPA, CPSF1, CREB3L2, CRKL, CSMD1, CSNK1G2, CSNK2A2, CSPP1, CTBP2, CTNNA1, CTSH, CUL1, CUL3, CUX1, CYTH3, DCAF10, DCTN4, DDB1, DDI2,
DDX56, DIDO1, DLG1, DNAH14, DNAJA3, DNM2, DOCK2, DOCK9, DUS2, DYNC2I1, EGLN1, EIF3H, EIF4E, EIF5AL1, ELOF1, ENO1, ENOSF1, ERC2, ESYT1, EXT1, FAF1, FAM135A, FAM171A1, FAM193A, FBH1,
FBXL18, FDXR, FKBP8, FNIP2, FOXP1, FZR1, GALNT2, GAPDH, GART, GFPT1, GIGYF2, GLB1, GLS2, GLYR1, GNAQ, GNB1, GNL3, GOLGA2, GOSR1, GOT2, GPR137, GSPT1, GTF2IRD1, HADHB, HBZ,
HERC4, HEXB, HNRNPC, HNRNPL, HOMER1, HS3ST3A1, HSD17B4, HSP90B1, HSPA5, HSPA9, HSPB1, HUWE1, IBTK, ILF3, ILRUN, IQGAP1, IREB2, ITFG1, JMJD1C, KCNQ5, KDM1A, KDM3B, KHDRBS1, KIAA0232, KIAA0319L,
KIDINS220, KIF14, KIF3B, KLHL24, KLHL8, KMT2C, KMT2E, KMT5B, KNL1, KNTC1, KPNA1, KRT18, KRT19, LARP1, LASP1, LCORL, LDLR, LIMA1, LMNB1, LMTK2, LNPK, LNX1, LRBA, LRP10, LRRC41,
LYN, MAP2K5, MAP3K20, MAP4, MAP4K4, MARCHF6, MARK3, MBD4, MCM10, MCU, MED13, METAP1D, MFAP1, MFGE8, MICU1, MKI67, MKLN1, MLLT10, MOB3A, MPHOSPH10, MRPL13, MRPS16, MRPS21, MRTFA, MRTFB,
MSL2, MSN, MTCH2, MTF2, MTFR1, MYDGF, MYO18B, NCAPD2, NCOA1, NF1, NFAT5, NFATC3, NFIA, NFYC, NIPSNAP2, NMT1, NOP58, NSD1, NSMCE2, NSUN6, NUP155, NUSAP1, NVL, OGDH, OS9,
OXNAD1, P4HB, PAIP2, PARD3, PARN, PCNP, PDE8A, PDIA4, PDSS2, PEX14, PFKFB3, PGRMC2, PHF12, PIAS1, PIK3CB, PIP4K2B, PIP5K1B, PITPNA, PITPNB, PKD1, PLCL1, PLIN4, PLOD1, PMM2, POLR1A,
PPM1D, PPM1G, PPP2R3C, PPP2R5A, PPP6R2, PRKAA1, PRKAR1B, PRKCA, PRKD3, PRRC2A, PSMA5, PTBP2, PTPN7, PUM1, R3HDM1, R3HDM2, RAB11FIP1, RAB28, RAB7A, RABGAP1, RAD21, RAD51B, RAI1, RAP1GDS1, RAPGEF2,
RBM15, RBM19, RBM20, RBM33, RC3H1, RCL1, RDH11, RELN, REV3L, RHAG, RHEB, RHOA, RHOQ, RIPK1, RNF121, RNF145, RNF169, RNF213, RNF4, RNF8, RNFT2, RNGTT, ROBO2, ROCK1, RPL12,
RPL29, RPL30, RPL37, RPL37A, RPL4, RPL7L1, RPS16, RPS5, RPS6KA3, RPSA, RUVBL2, SAE1, SAFB, SATB2, SBNO1, SCAMP2, SCMH1, SDCCAG8, SEC11A, SEMA3A, SERP1, SETD2, SETD5, SETDB1, SF3A3,
SFPQ, SHLD2, SIMC1, SINHCAF, SIPA1L3, SIRT1, SLC1A5, SLC25A24, SLC25A3, SLC25A42, SLC2A13, SLC35F2, SLC38A1, SLC39A11, SLC44A5, SLC71A2, SLTM, SMARCA4, SMC1A, SMC6, SMCHD1, SMG6, SMIM44, SMYD3, SND1,
SNX1, SNX14, SOAT1, SON, SORCS1, SPAST, SRMS, SRP72, SS18L1, SSH2, ST3GAL2, STAG2, STAT5B, STAU1, STIP1, STK40, SUMF1, SUPT3H, SUPT6H, SUSD1, SUZ12, SYNRG, SZRD1, TAC4, TAF1,
TAF2, TANC2, TANGO6, TAOK1, TAOK3, TASP1, TBC1D20, TBCE, TCF12, TCF25, TECR, TENT4B, TESK2, TET3, TFG, TGOLN2, TICRR, TJP1, TLN1, TMBIM6, TMC6, TMEM131L, TMEM135, TMEM164, TMEM184B,
TMEM41B, TMEM50A, TMPO, TMX2, TNKS, TNPO2, TNPO3, TNRC18, TOP3A, TP53, TPM4, TPST2, TRAPPC12, TRIM24, TRIM56, TRUB2, TTC3, TTC7A, TTI1, TUBB, TUBGCP4, U2SURP, UBA2, UBA6, UBAP2,
UBE2D2, UBE2G2, UBE2L3, UBE2N, UBE3A, UBL4A, UBR1, UBXN7, UFD1, UNK, USP24, USP32, USP6NL, UTP20, UTP4, VAPB, VCL, VCP, VPS13C, VPS72, VWDE, WASL, WDPCP, WDR44, WDTC1,
WWOX, WWP2, XKR3, XPO1, XPO5, XPO7, XRN1, YARS1, YIPF6, YTHDF3, YWHAE, YWHAQ, YY1, ZBTB20, ZC3H4, ZC3HAV1, ZC3HC1, ZCCHC14, ZMYM4, ZNF106, ZNF148, ZNF215, ZNF394, ZNF621, ZNF83
